Organism: Homo sapiens
Source: Enrichr library LINCS L1000 Chem Pert
Set type: genes differentially expressed after treatment with a drug or compound
Resource: https://clue.io/

Up-regulated or higher (41):
ABL1 ADCY2 ADH5 ALDOB AMT AMZ2 ANP32A APMAP ARHGAP28 ARID5A ASRGL1 BATF C5 CA12 CAT CBFA2T2 CDC14B CDH3 CDHR1 CLPX COCH COL8A2 CPA4 DCAF10 DNAH9
DSG2 DYNC2LI1 ENPP1 EP400 ERLIN1 FRZB GNAT1 JUN MVB12B NAXD NOTCH1 RBM15B SNCA STX1A TMEM230 TRIM13

Down-regulated or lower (5):
MLEC, CXCR4, HFE, MTCL1, CHERP

Gene list: CPC012 HT29 6H-BRD-K04534322-10.0
